Organism: Mus musculus (genes given as human orthologs)
Source: Harmonizome dataset GEO Signatures of Differentially Expressed Genes for Gene Perturbations
Set type: gene perturbation
Association: gene-gene associations by differential expression of gene A following perturbation of gene B
Measurement: gene expression by microarray

Increased expression (267):
HIC1, PTX4, SLC30A5, SLC34A3, ZNF287, DHCR7, MTBP, CYP2F1, HOXD12, FRZB, CALB2, CDHR1, PPDPF, TBXT, BARX2, UBP1, DLX2, STOML3, NEGR1, ZIC1, OAS1, IPO9, RAB17, CISH, DMRTB1,
SLC51B, ALOX12, IDE, CA1, OMP, CATSPERZ, DNAJA2, C1R, SCGN, DERA, OR9Q2, GRIA1, IFI35, USP43, STYXL2, LHX3, DACH2, GALNT4, PHLDB1, GDPD4, OR10A3, PBK, H2BC15, ARHGEF16, TCEA1,
BTBD9, SLC35B4, ARAP1, RSAD1, DAO, ZNF469, PLA2R1, FNDC8, ETV3L, COL8A2, TGIF2, QPRT, DOK1, CPB1, SUGP1, EID2, GATAD2B, NPFFR2, HOXC11, LY96, SPARCL1, RRAD, PGRMC1, DYRK1B, CBLN3,
PRKCA, IFIT3, ENDOD1, FCRL5, ANGPT4, TRIM6-TRIM34, FABP7, CNOT4, ZNF354B, MOGAT2, TRHDE, CST5, SMIM1, S100A5, CAMSAP2, FGD6, OR2C1, POLR3C, STYK1, RUNX1T1, SHOX2, RDH8, SHROOM3, LY6G6D, LAMA3,
PLEKHA8, TLR8, HMGB4, LGR5, RNF6, POU2AF1, DUSP6, ARSI, INTS3, LRRC56, EIF2A, PLCB2, MAPRE3, TMEM237, SEC23A, SHISAL2A, NAALADL2, TNNC2, DCAF11, EXOSC4, CNPY1, CD82, DDX1, HNF4G, ENTHD1,
HSPBP1, PLA2G2C, SNCA, PLAAT5, AIRE, F2RL3, RRP15, WIZ, FTCD, HAND2, EMP2, HBQ1, RPL10A, EEF1A2, KBTBD6, IFIT1B, A2M, JAK2, FRMD7, FAIM2, NEUROD1, HPCAL4, OTOL1, SP8, SCN1A,
LGALS2, GSTK1, CD101, CCDC126, OR2A5, IRGQ, PPP6R3, H19, MRPS22, MAP7D1, CBLN1, ARHGEF33, FAT2, PCDHB1, AP5Z1, ADH1C, IRGC, KRTAP13-2, ZFTRAF1, SPINK14, CBLC, CA8, KLHL29, URB2, UACA,
ZFYVE19, NKX3-1, CEP76, SAMD4A, MRPS21, PANX3, HSD17B6, KRT26, DLX1, RO60, GUCY2F, SNRPB, AP5B1, APOC4, IHH, SLC35B1, DENND4B, SAMD12, GSTM5, NEIL3, TRNP1, SP7, CD274, ZNF443, C11orf42,
EN2, SATB1, ZIC2, ABHD14A, HELT, TCFL5, ADRM1, EOMES, ADAP1, OR6S1, SCARF1, SLC16A4, OTUD6A, OR6C76, TMEM234, CLDN5, SMU1, GABRA6, PSMD9, OR4D1, PHB1, TTBK2, LCN10, ZNF367, INSYN2B,
CLDN15, OGDH, MS4A15, HOXC5, EPHX3, COX15, IL16, IRAG2, ZNF521, CNKSR3, CHST15, TRARG1, CYP2C18, PPP1R17, RAB4B, MCOLN2, FBP1, KIF17, MYO16, SUN1, KRT72, SYNPO2L, ARL14EPL, ENTPD6, TPTE2,
CPA6, CHMP2B, KLK7, MSGN1, PDCL3, BAIAP2L2, TIMCC, LEP, MLPH, REEP6, H2AC15, GLO1, LTB, TMEM182, TTC9, FGD3, GPR141

Decreased expression (202):
ABCC3, ABTB3, ACTRT3, ADAM18, ADCK1, ALAS2, AMY2A, ANO9, APEX2, ARL8A, ATAD5, AVP, BBOF1, BCAS2, BEND7, BEX4, BTF3, BTG2, BTNL2, CAPNS2, CAPZA3, CCN1, CD300LD, CDC40, CEP72,
CIDEB, CLDN2, CLXN, CNPY2, CORO1C, COXFA4, CRBN, CTDNEP1, CTSK, CUX2, DAB2IP, DCAF7, DEAF1, DLG4, DPY30, DSEL, DTNB, DUSP1, DUSP11, EIF4A3, EIF4EBP2, ENDOU, EPYC, ERMN, ERN2,
ERO1A, ESCO2, EXD2, FAM228B, FAN1, FBXL17, FBXL21P, FHL5, FKTN, FNDC4, FOS, FRA10AC1, FRMD8, FZR1, GADD45B, GALNT2, GNPTG, GPHN, GPR85, GSTA3, GTF2A2, H3C8, HLA-DQA1, HM13, HSD17B3,
IFNA4, IFNGR2, IL1RAPL2, INHBE, IPO5, JAK3, KCTD16, KCTD9, KDM4A, KIF2B, KIF3B, KPTN, LCN2, LENG8, LONRF2, LRG1, LRRK2, LSM5, MAMDC2, MAP3K13, MCTP1, MIEF1, MOSPD1, MPLKIP, MUC15,
MYPN, NCAM1, NCAPD3, NDRG3, NECTIN1, NEUROD2, NEXN, NOC2L, NOP58, NOXRED1, NPAS4, NPY5R, NRP1, NUAK1, NXPH1, OAS3, OR2L13, OR2S2, OR4K2, OR51M1, OR5K1, OR8B4, OR8G1, OSBPL10, OXA1L,
PCDHB14, PDCD4, PDCD7, PELP1, PER3, PEX14, PGAP3, PGGHG, PHF14, PIK3CD, PLAG1, PLCG2, PLGRKT, PLIN2, PLSCR1, POM121L2, PPP3R2, PRELID1, PRKACB, PRLR, PTGES3, PTPN18, PUS10, RABAC1, RBM12B,
RCN1, RGS13, RPA1, SAMTOR, SCCPDH, SCN3A, SELENOV, SELPLG, SEPTIN1, SEPTIN8, SGCA, SH2D5, SH3RF2, SLAMF9, SLC12A3, SLC25A37, SLC39A2, SLC49A3, SLC7A1, SMG7, SPA17, ST3GAL5, SUCNR1, TCF4, TENT5C,
THSD7A, TIMM17B, TLR6, TMEM106B, TMEM168, TMEM38B, TONSL, TRIB2, TRMT11, TSFM, TWF1, UFC1, VAV3, VKORC1, VPS50, XKRX, ZAR1L, ZCCHC14, ZDBF2, ZFP36L2, ZMAT1, ZMAT3, ZMYND8, ZNF12, ZNF14,
ZNF326, ZNF426

Gene set: GLO1_OE_GDS4991_546_mouse_anxiety disorders
Study: GDS4991
Link: http://www.ncbi.nlm.nih.gov/geo/query/acc.cgi?acc=GDS4991
